BRD-K36354764_-666_MCF7_6.0_h_10.0_um
Homo sapiens, Harmonizome dataset LINCS L1000 CMAP Signatures of Differentially Expressed Genes for Small Molecules

Set type: small molecule perturbation
Association: gene-small molecule associations by differential expression of gene following small molecule perturbation
Measurement: gene expression by L1000 assay

Increased expression (95):
1060P11.3, ABCB6, ABCC3, ABHD4, ADAM9, ADM, AKR1B1, AKR1B10, AKR1C1, AKR1C2, AKR1C3, ALDH3A1, AQP3, ASPH, ATF3, BAG2, BASP1, CBR3, CD24, CLU, COBL, COL9A3, CRYAB, CXCL8, CYP1A1,
CYP1B1, DDIT4, DDX3Y, DKK1, DNAJB1, DUSP5, ELF5, EMP1, EPHA2, FOSL1, FTH1, G6PD, GABRP, GCLM, GPX2, HMOX1, HSPA1A, HSPA6, HSPH1, HTATIP2, IER5, IFRD1, JUN, KCNN4, KLF4,
KRT17, KRT7, LITAF, LMNA, MAP1B, ME1, MMP7, MUC5B, MYC, NAMPT, NFIL3, NR0B1, NTRK2, OPN3, PEA15, PERP, PGD, PHLDA1, PHLDA2, PIR, PLAUR, PLPP2, PLPP3, PMAIP1, PRNP,
PSAP, RAD23B, S100P, SCYL3, SERPINB2, SERPINB5, SLC16A3, SLC3A2, SLC7A11, SLPI, SORBS2, SPOCK1, SPRR3, TALDO1, TGFBI, TM4SF1, TRIM16, TSKU, TXN, TXNRD1

Decreased expression (32):
BCHE, DCK, ESR1, FOS, GALNT6, GTPBP8, GUCY1A1, GUCY1B1, H4C3, HOXA5, HOXC6, HPGD, IDH2, IFRD2, IGFBP2, LAGE3, LAMP5, MMP9, NAT1, NRN1, OAT, PRDX2, PRR15L, RGS4, SELENOP,
SOX4, SPINK1, SPON1, SULF1, TBX2, TSPAN13, ZMIZ1
